Set: BRD-K96799727_Pifithrin- ?_HEPG2_6.0_h_10.0_um
Species: Homo sapiens
Database: Harmonizome dataset LINCS L1000 CMAP Signatures of Differentially Expressed Genes for Small Molecules
Set type: small molecule perturbation
Association: gene-small molecule associations by differential expression of gene following small molecule perturbation
Measurement: gene expression by L1000 assay

Increased expression (35):
ALDH3A1, SPRR3, GUSBP3, SFN, COL5A2, SLC7A11, JCHAIN, NUPR1, AKR1C2, ADM, TRAPPC3, IFRD1, AKR1C3, FTH1, AKR1C1, HMOX1, SQSTM1, DDIT3, HSPA6, PEA15, MBOAT7, SAT1, AKR1B10, SPP1, SEL1L3,
MTHFD2, MAOA, TXNRD1, NRCAM, 1060P11.3, XPOT, PCDH9, HERPUD1, SEMA3C, DDIT4

Decreased expression (38):
- ANXA3 (annexin A3)
- VGLL4 (vestigial like family member 4)
- TJP2 (tight junction protein 2)
- NFIB (nuclear factor I B)
- GCH1 (GTP cyclohydrolase 1)
- TM4SF1 (transmembrane 4 L six family member 1)
- GLDC (glycine decarboxylase)
- MARCKSL1 (MARCKS like 1)
- GRN (granulin precursor)
- SUV39H1 (SUV39H1 histone lysine methyltransferase)
- ENPP2 (ectonucleotide pyrophosphatase/phosphodiesterase 2)
- ACAA1 (acetyl-CoA acyltransferase 1)
- MCOLN1 (mucolipin TRP cation channel 1)
- COL11A1 (collagen type XI alpha 1 chain)
- SPTBN1 (spectrin beta, non-erythrocytic 1)
- AGT (angiotensinogen)
- TGFBR3 (transforming growth factor beta receptor 3)
- TGFBR2 (transforming growth factor beta receptor 2)
- ACTN1 (actinin alpha 1)
- PTK2 (protein tyrosine kinase 2)
- LTF (lactotransferrin)
- DLK1 (delta like non-canonical Notch ligand 1)
- PUF60 (poly(U) binding splicing factor 60)
- INPP5A (inositol polyphosphate-5-phosphatase A)
- SLC27A2 (solute carrier family 27 member 2)
- IFITM3 (interferon induced transmembrane protein 3)
- PROM1 (prominin 1)
- CYFIP2 (cytoplasmic FMR1 interacting protein 2)
- CXCL12 (C-X-C motif chemokine ligand 12)
- CITED2 (Cbp/p300 interacting transactivator with ED-rich tail 2)
- TFRC (transferrin receptor)
- CDKN1B (cyclin dependent kinase inhibitor 1B)
- IFITM2 (interferon induced transmembrane protein 2)
- OAT (ornithine aminotransferase)
- TPM1 (tropomyosin 1)
- EGR3 (early growth response 3)
- AHCY (adenosylhomocysteinase)
- PLAC8 (placenta associated 8)
